# Balsalazide (sodium hydrate)_Panc 03.27

Organism: Homo sapiens
Source: Harmonizome dataset Tahoe Therapeutics Tahoe 100M Perturbation Atlas
Set type: drug perturbation
Association: gene-drug perturbation associations by differential expression of gene following drug perturbation
Measurement: gene expression by RNA-seq

Balsalazide (sodium hydrate) perturbation in Panc 03.27 cell line (Tahoe Therapeutics)

Increased expression (100):
ABTB2, LAMB3, INTS6, SMAD3, AHNAK, HSPA5, MYH9, PLEC, BHLHE40, SQSTM1, NAV2, PCLO, SAMD4A, BCAR3, EEF1A1, SIPA1L1, VCL, LAMC2, FMNL2, TRIO, HSPA8, SEPTIN9, DYNC1H1, OGA, MYO5B,
DCBLD2, SHB, BACE2, ANO6, NRIP1, ELL2, HNRNPH1, NEDD4L, PPP6R3, KIAA1671, HIVEP2, KDM3A, LRRC23, AHNAK2, CHST15, ARHGAP26, RPL4, SPTAN1, SLC35F3, RYBP, CD44, CRIM1, SENP5, ARRDC3, SHANK2,
AFDN, TUFT1, DSPP, PPL, EXT1, JARID2, UBASH3B, TGM2, ATP11A, IMMP2L, EIF4A2, ANKRD33B, FLNA, OGT, SPTBN1, DOCK1, MPRIP, TBC1D8, PPP1R13B, EEF2, GALNT18, STX3, LYST, HUWE1, SERPINB6,
ZC3H12C, ITGA3, RPL14, SLC5A3, ANXA2, ABHD3, ERRFI1, HOMER1, IRF6, ITPR3, HPCAL1, CTBP2, CAVIN1, FLNB, HIVEP3, HSPH1, TC2N, BNIP3L, ERN1, PRELID2, TNFRSF10B, AEBP2, GPHN, ZMIZ1, HBP1

Decreased expression (100):
- TMSB10 (thymosin beta 10)
- GAPDH (glyceraldehyde-3-phosphate dehydrogenase)
- HMGA1 (high mobility group AT-hook 1)
- MUC4 (mucin 4, cell surface associated)
- PABPC1 (poly(A) binding protein cytoplasmic 1)
- F3 (coagulation factor III, tissue factor)
- LY6E (lymphocyte antigen 6 family member E)
- B2M (beta-2-microglobulin)
- RPS6 (ribosomal protein S6)
- KRT19 (keratin 19)
- PTMA (prothymosin alpha)
- IFI27 (interferon alpha inducible protein 27)
- GPRC5A (G protein-coupled receptor class C group 5 member A)
- LOC102724023 (glutamine amidotransferase class 1 domain containing 3B)
- RPS19 (ribosomal protein S19)
- DLG1 (discs large MAGUK scaffold protein 1)
- TMSB4X (thymosin beta 4 X-linked)
- TXNIP (thioredoxin interacting protein)
- NPEPPS (aminopeptidase puromycin sensitive)
- IGFBP3 (insulin like growth factor binding protein 3)
- EPS8 (EGFR pathway substrate 8, signaling adaptor)
- TPM4 (tropomyosin 4)
- SERPINB1 (serpin family B member 1)
- UGCG (UDP-glucose ceramide glucosyltransferase)
- S100A6 (S100 calcium binding protein A6)
- NUCKS1 (nuclear casein kinase and cyclin dependent kinase substrate 1)
- CD2AP (CD2 associated protein)
- FUT8 (fucosyltransferase 8)
- JMJD1C (jumonji domain containing 1C)
- FTH1 (ferritin heavy chain 1)
- RPL23 (ribosomal protein L23)
- PPDPF (pancreatic progenitor cell differentiation and proliferation factor)
- MT2A (metallothionein 2A)
- C6orf132 (chromosome 6 open reading frame 132)
- TNFSF10 (TNF superfamily member 10)
- CBX3 (chromobox 3)
- RPL8 (ribosomal protein L8)
- IFITM1 (interferon induced transmembrane protein 1)
- POTEF (POTE ankyrin domain family member F)
- YBX3 (Y-box binding protein 3)
- TMEM123 (transmembrane protein 123)
- PLEKHA5 (pleckstrin homology domain containing A5)
- HERC4 (HECT and RLD domain containing E3 ubiquitin protein ligase 4)
- RPS14 (ribosomal protein S14)
- C3 (complement C3)
- GOLGA4 (golgin A4)
- RPLP1 (ribosomal protein lateral stalk subunit P1)
- RPS8 (ribosomal protein S8)
- SEMA3A (semaphorin 3A)
- RPL32 (ribosomal protein L32)
- RPS21 (ribosomal protein S21)
- RPS13 (ribosomal protein S13)
- KTN1 (kinectin 1)
- ITGA2 (integrin subunit alpha 2)
- TMOD3 (tropomodulin 3)
- ZNF148 (zinc finger protein 148)
- HLA-B (major histocompatibility complex, class I, B)
- CAV1 (caveolin 1)
- YWHAZ (tyrosine 3-monooxygenase/tryptophan 5-monooxygenase activation protein zeta)
- HLA-A (major histocompatibility complex, class I, A)
- FTL (ferritin light chain)
- RPL35A (ribosomal protein L35a)
- ASH1L (ASH1 like histone lysine methyltransferase)
- P4HA1 (prolyl 4-hydroxylase subunit alpha 1)
- IFITM3 (interferon induced transmembrane protein 3)
- SMC4 (structural maintenance of chromosomes 4)
- ZBTB20 (zinc finger and BTB domain containing 20)
- KRT7 (keratin 7)
- WFDC2 (WAP four-disulfide core domain 2)
- S100A9 (S100 calcium binding protein A9)
- RIOK3 (RIO kinase 3)
- LGALS3 (galectin 3)
- CASK (calcium/calmodulin dependent serine protein kinase)
- ERBIN (erbb2 interacting protein)
- PCBP2 (poly(rC) binding protein 2)
- RPL18 (ribosomal protein L18)
- KDM2A (lysine demethylase 2A)
- RBM25 (RNA binding motif protein 25)
- HSP90AB1 (heat shock protein 90 alpha family class B member 1)
- IGF2BP2 (insulin like growth factor 2 mRNA binding protein 2)
- PRRC2C (proline rich coiled-coil 2C)
- S100A10 (S100 calcium binding protein A10)
- RPL34 (ribosomal protein L34)
- SOX4 (SRY-box transcription factor 4)
- MAML2 (mastermind like transcriptional coactivator 2)
- S100A11 (S100 calcium binding protein A11)
- EZR (ezrin)
- DPYD (dihydropyrimidine dehydrogenase)
- LIPH (lipase H)
- ASTN2 (astrotactin 2)
- OSMR (oncostatin M receptor)
- CCNL1 (cyclin L1)
- KRT17 (keratin 17)
- MACC1 (MET transcriptional regulator MACC1)
- RPL19 (ribosomal protein L19)
- FN1 (fibronectin 1)
- ZFP36L1 (ZFP36 like 1 zinc finger CCCH-type)
- TOP2A (DNA topoisomerase II alpha)
- PLAT (plasminogen activator, tissue type)
- ALCAM (activated leukocyte cell adhesion molecule)
